Silenced gene: LAMC1
Species: Homo sapiens
Database: CM4AI KOLF21J CRISPRi Gene Perturbation Atlas, Harmonizome

Up-regulated genes (264):
HLA-G, UPK3B, GPR62, DLG3, RITA1, RAB11B, B9D1, ODAPH, TARM1, CCDC9B, UNC5D, PAM16, CXCL2, PABPC1L2B, ZSCAN5A, CAVIN2, IL6, ESPNL, NOG, TDRD10, C2CD4A, TESPA1, HMGB4, FABP1, TM4SF19,
ADGRV1, NPC1L1, MYO18A, RAB6C, WNT3A, MAD2L1, SLC11A1, GOLGA8T, UCK1, ADIRF, PTGDR2, CST5, UGT1A8, CCDC116, PTGS1, CFB, SP9, GRAP, H2BC1, FGFBP1, GABRR3, PHOX2A, TEX13B, RAP1A, MIXL1,
SHISA3, COPG2, TSGA10IP, FOLR1, TMEM176A, SLC22A13, TMPRSS11F, PCDH8, TRIM50, SH3PXD2A, RTL9, TMIGD2, MARCHF2, SLC7A14, CXCL13, MAP1LC3C, ALPG, PROZ, PDZD9, CKM, TCAF2, ZNF638, GOLM1, ERBB2, PLA2G12B,
SLC38A8, GNLY, NT5C1A, CCNA1, ZFP92, SMLR1, QRFP, MOV10L1, NYX, EPHA10, CPNE6, PRR18, GPRC5A, TMTC2, SVOP, GNAI1, ANKS4B, RBMXL2, STOML3, IL4, FKBP6, DCAF6, FASTKD4, CCDC17, SLC17A8,
TMEM40, C3orf38, NLK, BOD1L1, CELA3A, UGT2A1, ATG5, ZNF311, LHB, ADRA1D, FRK, SLC12A3, DLL4, PHOSPHO1, ABCD2, CCR1, PTP4A1, FMR1NB, PXT1, SUMF1, TGM4, C13orf46, ZAR1L, IL12RB1, MYADML2,
TLL2, GBA3, TULP2, AZIN1, CFAP184, MSLN, RAB40AL, PGA5, TEX13C, USP26, IRF4, ITGA10, ECM1, CHRNG, UBE2E1, AGT, CLEC3A, HEPN1, RIPPLY3, MIA, TFAM, ENPP7, TRIM40, MGST2, MLIP,
PGBDF, BDKRB2, NIPAL4, THTPA, TACSTD2, HHIPL2, ABHD13, PNPLA1, HSF4, EXTL1, IL5, H4C12, CYP3A4, SIX2, POTEI, CISD1, UBXN1, CDKN2A, NODAL, CAMK2A, SBK3, RTRAF, ZMYND15, POLE4, PNLDC1,
COL19A1, ABCA4, ZNF19, TGM7, IFIT2, KLRC1, NAPSA, OR13G1, RBBP8NL, TMPRSS12, SPNS2, SPX, TACR2, BACH1, DDC, THSD7A, LARS2, TPTE, TMEM88, CACNG3, OR3A1, PTGER2, CLEC17A, DNMT3L, S100P,
TOM1L1, CHST9, ALG10B, KLHL41, LOC128125816, ZBTB16, DYNLRB1, MATCAP2, FNDC11, EPHB3, TMEM225B, SPEM2, CEACAM16, FRMPD2, MAB21L2, LRRC8E, RANBP2, MSMP, EGR3, FGF17, ULBP1, GJB4, SOX12, PMCH, SYT1,
GPR22, ATP5PF, SH3TC2, TBX10, GZMM, CERS1, AKR1B15, MNX1, BFSP2, RUNX3, UBE2NL, PTPN22, HES5, ENPP6, CX3CL1, AOC2, STING1, WDR87, DNAH8, CLDN34, SIRPB1, SAP30, LAMB4, DMRTB1, SLC26A5,
PPP1R14B, MEIOSIN, AGBL4, MAGEB3, VWA3A, MSMB, ATRN, PCP2, VAX2, LHFPL2, UBE2I, MYH6, C1QTNF9, EGFLAM
